cloxacillin-7483
Homo sapiens, Harmonizome dataset CMAP Signatures of Differentially Expressed Genes for Small Molecules

Set type: small molecule perturbation
Association: gene-small molecule associations by differential expression of gene following small molecule perturbation
Measurement: gene expression by microarray

Increased expression (100):
AFF1, AGGF1, AGMAT, ALDH4A1, ALPK1, APC, B3GNT4, BCL3, C2orf68, CA5BP1, CACTIN, CAPN9, CAVIN1, CDC25C, CDC42EP2, CDON, CELSR3, CTC1, DIS3, DMC1, ECE1, EIF5B, ELSPBP1, FANCE, FBXO31,
FGFR4, FLJ11710, FLJ22184, FLOT1, FOXG1, GK, GPR137, HGSNAT, HLA-C, HNF4A, IRS2, KATNB1, KCNMB3, KCTD2, KLHL22, MAFF, MBNL2, MBOAT7, MCF2L, MGAT2, MIA2, MYO1E, NIPAL2, NOP14-AS1, NPTXR,
NR3C1, NUP54, OAS3, ONECUT2, OSGIN1, PARD6B, PAX9, PCNX1, PDCL, PPIL2, PPP2R5C, PSAT1, PSD4, PTPN21, RAB27B, RHPN1-AS1, RIPOR1, RND2, RNF122, RNF39, RPL35A, RTEL1, RUFY3, SEC14L1, SETD1A,
SH2D4A, SLC24A3, SLC35C1, SP100, STX1A, SYT17, TFF2, TICAM1, TNFRSF11A, TNFSF9, TTC9, TXNL4A, TYMS, USP34, VASH2, VPS37A, WNT16, ZCCHC24, ZFX, ZNF10, ZNF423, ZNF432, ZNF747, ZNF783, ZNF787

Decreased expression (98):
- RNF170 (ring finger protein 170)
- FAAP100 (FA core complex associated protein 100)
- APLP1 (amyloid beta precursor like protein 1)
- FBXL2 (F-box and leucine rich repeat protein 2)
- H1-4 (H1.4 linker histone, cluster member)
- AMT (aminomethyltransferase)
- TMSB15A (thymosin beta 15A)
- DGKE (diacylglycerol kinase epsilon)
- RPL23AP32 (ribosomal protein L23a pseudogene 32)
- BRAF (B-Raf proto-oncogene, serine/threonine kinase)
- SLC66A2 (solute carrier family 66 member 2)
- ZBTB39 (zinc finger and BTB domain containing 39)
- EIF2B3 (eukaryotic translation initiation factor 2B subunit gamma)
- SLC7A2 (solute carrier family 7 member 2)
- MAP3K1 (mitogen-activated protein kinase kinase kinase 1)
- RNF25 (ring finger protein 25)
- SCN1B (sodium voltage-gated channel beta subunit 1)
- VGF (VGF nerve growth factor inducible)
- ZNF480 (zinc finger protein 480)
- FBXO46 (F-box protein 46)
- OXTR (oxytocin receptor)
- H4C6 (H4 clustered histone 6)
- PCDHGB5 (protocadherin gamma subfamily B, 5)
- SREK1IP1 (SREK1 interacting protein 1)
- FKBP10 (FKBP prolyl isomerase 10)
- WDR62 (WD repeat domain 62)
- PNPLA6 (patatin like domain 6, lysophospholipase)
- EEF2KMT (eukaryotic elongation factor 2 lysine methyltransferase)
- PC (pyruvate carboxylase)
- PAIP2B (poly(A) binding protein interacting protein 2B)
- PGR (progesterone receptor)
- MYO1F (myosin IF)
- LYL1 (LYL1 basic helix-loop-helix family member)
- CAPN5 (calpain 5)
- BMERB1 (bMERB domain containing 1)
- H4C4 (H4 clustered histone 4)
- PDGFRL (platelet derived growth factor receptor like)
- AFF4 (ALF transcription elongation factor 4)
- BPGM (bisphosphoglycerate mutase)
- CNGB3 (cyclic nucleotide gated channel subunit beta 3)
- MBNL3 (muscleblind like splicing regulator 3)
- PALS2 (protein associated with LIN7 2, MAGUK p55 family member)
- CCNO (cyclin O)
- IGFLR1 (IGF like family receptor 1)
- TMPRSS4 (transmembrane serine protease 4)
- LINS1 (lines homolog 1)
- NT5C (5', 3'-nucleotidase, cytosolic)
- ARID4A (AT-rich interaction domain 4A)
- RIC8B (RIC8 guanine nucleotide exchange factor B)
- SPSB1 (splA/ryanodine receptor domain and SOCS box containing 1)
- LY6D (lymphocyte antigen 6 family member D)
- RPUSD2 (RNA pseudouridine synthase domain containing 2)
- A4GALT (alpha 1,4-galactosyltransferase (P1PK blood group))
- PGGT1B (protein geranylgeranyltransferase type I subunit beta)
- LGALS4 (galectin 4)
- MPI (mannose phosphate isomerase)
- DMTN (dematin actin binding protein)
- SUSD4 (sushi domain containing 4)
- ZNF248 (zinc finger protein 248)
- IRF6 (interferon regulatory factor 6)
- HEY2 (hes related family bHLH transcription factor with YRPW motif 2)
- CASP3 (caspase 3)
- IL15RA (interleukin 15 receptor subunit alpha)
- KLHL28 (kelch like family member 28)
- BCORL1 (BCL6 corepressor like 1)
- ARHGEF5 (Rho guanine nucleotide exchange factor 5)
- ERCC4 (ERCC excision repair 4, endonuclease catalytic subunit)
- ZFYVE16 (zinc finger FYVE-type containing 16)
- RPAP2 (RNA polymerase II associated protein 2)
- EMSY (EMSY transcriptional repressor, BRCA2 interacting)
- LRP3 (LDL receptor related protein 3)
- NEK11 (NIMA related kinase 11)
- GPR27 (G protein-coupled receptor 27)
- AVPI1 (arginine vasopressin induced 1)
- LRFN3 (leucine rich repeat and fibronectin type III domain containing 3)
- STAG3L1 (STAG3 cohesin complex component like 1 (pseudogene))
- DCAF13 (DDB1 and CUL4 associated factor 13)
- GADD45G (growth arrest and DNA damage inducible gamma)
- TESK1 (testis associated actin remodelling kinase 1)
- UBQLN4 (ubiquilin 4)
- HS3ST3A1 (heparan sulfate-glucosamine 3-sulfotransferase 3A1)
- ZNF189 (zinc finger protein 189)
- PIGL (phosphatidylinositol glycan anchor biosynthesis class L)
- EDAR (ectodysplasin A receptor)
- CRYBG3 (crystallin beta-gamma domain containing 3)
- ZFP69B (ZFP69 zinc finger protein B)
- SIRT6 (sirtuin 6)
- CCDC92 (coiled-coil domain containing 92)
- POP1 (POP1 ribonuclease P/MRP subunit)
- NACA2 (nascent polypeptide associated complex subunit alpha 2)
- ZXDC (ZXD family zinc finger C)
- ABCC6 (ATP binding cassette subfamily C member 6)
- LPXN (leupaxin)
- FOXRED2 (FAD dependent oxidoreductase domain containing 2)
- CYP20A1 (cytochrome P450 family 20 subfamily A member 1)
- MTNAP1 (mitochondrial nucleoid associated protein 1)
- TESK2 (testis associated actin remodelling kinase 2)
- CPPED1 (calcineurin like phosphoesterase domain containing 1)
